Organism: Homo sapiens
Source: Enrichr library RNAseq Automatic GEO Signatures Human
Set type: genes differentially expressed between conditions of a GEO RNA-seq study

Up-regulated or higher (250):
FDFT1, PTCHD4, NPTXR, SCG2, ATP6V0D2, CYP51A1, CEACAMP10, H3C6, EPDR1, ISCU, STOM, CRYAB, CPA4, TGM5, ADCK1, PIK3IP1, SERPINB7, PALMD, ABTB3, ANKRD24, ACTBL2, RRM2B, ABCC9, MEMO1, H2BC4,
C9orf78, CHP1, HOMEZ, UNC13A, ASAH1, SPP1, HHLA1, APOBEC3C, WASHC2A, ARHGEF3, NPTX1, LIPH, MYH15, SBSN, C3, SLC43A2, GABRE, HMGB1P3, FRMPD4, EEIG1, ERG28, GS1-184P14.2, HSPB8, BLOC1S2, NEU1,
ALDH3A2, H4C8, KBTBD8, H2BC11, TLCD2, CCN3, TSPYL2, FAM187A, RAB3D, TRIML2, CLCA2, ANKRA2, IFI44, AKR1C3, MARVELD3, DHRS2, GABARAPL1, NRCAM, HERC6, IL1RN, CASS4, FDXR, PKD1L2, DCUN1D3, PI4K2A,
NECTIN4, IFIT1, CTD-2021K4.1, GREB1, RPL23AP82, PSTPIP2, INKA2, INSIG1, DQX1, CARD6, AOC2, RETSAT, IFIT2, AC019097.7, IL6R, ARMCX1, RPSAP14, CDH10, GSTA4, HMGCS1, CHI3L2, NSDHL, UQCC1, TFPI2, PDCD4,
DGKA, SPTLC3, TP53I3, TIGAR, ZNF20, POPDC3, SYTL1, HSPH1, DDB2, LRRTM2, TAP1, NDUFC2-KCTD14, HMOX1, LACC1, TRMT10C, DIO2, HSPA1B, YBX3, BMS1P15, RP11-1280N14.3, KCTD4, PRPS1, ANKRD2, CYFIP2, SC5D,
GAP43, H2BC12L, CROT, SNN, CITED2, H3C10, IFI16, SRGAP3, LIPG, IL33, MYH16, NINJ1, CH17-258A22.4, ACAT2, GLT8D2, ADAMTS14, LPXN, H2BC5, SUGCT, TMEM192, IL1B, IDH1, AP5Z1, MSMO1, CAT,
IFIT3, BMPER, EDA2R, KBTBD11-OT1, OSGIN1, RND3, PTGES, BTG2, HSPB7, CD24, HMGCR, DISP1, PRAG1, FAM117A, MAP6, FYB1, H2BC21, AMPD3, RPLP0P2, FBXO22, LYG1, KCND1, HSPA4L, TRIM3, PPM1H,
ZNF286B, CDKN1A, FAS, MLLT11, RRAGB, PIK3R3, BSCL2, ASAH2, AC026248.1, SLC16A2, C2, GSG1, RP11-651P23.4, ANGPTL2, COQ8A, UQCRFS1P1, ITIH4, RRAGC, ZNF394, CES2, LIPA, SERPINB2, ZNF432, PHLDB3, CD68,
MCTS1, AP000347.4, RIDA, CASP1, WBP2, SQSTM1, BATF2, PNPO, AC005943.2, SYTL2, GDF15, CATSPERH, SLC7A8, ABHD4, NATD1, URGCP-MRPS24, CAPN5, CMBL, RNF19B, H4C9, TMED7-TICAM2, XPC, TRIB1, GPR35, PDE2A,
POM121L9P, WIPI1, DPP4, TRIM22, KCNJ5-AS1, IDI1, PLEKHG4, SPATA18, LAP3, CRISPLD2, PHACTR1, MRNIP, EEPD1, H4C5, H2BC6, PDZD7, SESN1, KCP, TOB1, RP1-34B20.21, H2AC6, AC097374.2, SLC16A6, QPRT, DHCR7

Down-regulated or lower (250):
AARS1, ADAM19, ADAMTS15, ANKRD36B, ARHGEF2, ARL6IP6, ASF1B, ASNS, ATAD2, ATG16L2, AURKB, BCAM, BCL2, BLM, BRCA1, BRIP1, BRME1, BUB1, BUB1B, C1QL1, C21orf58, CA9, CARS1, CBS, CBX2,
CCDC15, CCDC80, CCNA2, CCNF, CD274, CDC25A, CDC45, CDC6, CDC7, CDCA4, CDCA5, CDCA7, CDCA8, CDK1, CDT1, CEBPG, CENPA, CENPI, CENPK, CENPQ, CENPU, CENPW, CEP55, CH17-431G21.1, CHAC1,
CHAF1A, CHAF1B, CHTF18, CKAP2L, CKS1B, CLSPN, COL11A1, COL4A1, COL4A2, CPAP, CSF2, CSRP1, CTC-487M23.8, CTH, DCLRE1B, DDX12P, DEPDC1, DIAPH3, DNMT1, DTL, E2F1, E2F2, E2F8, EGR1, EIF4EBP1,
EIF4EP2, ERRFI1, ESPL1, ETS2, EXO1, EXOSC8, EZH2, FAM111B, FAM167A, FANCA, FANCD2, FANCE, FANCI, FBLN7, FBXO5, FEN1, FERP1, FIGNL1, FIRRM, FLNA, GARS1, GINS1, GINS2, GJC1, GNAZ,
GPR161, GPSM2, GPT2, H2AZ1, HASPIN, HELLS, HIRIP3, HJURP, HMGB2, HTR1D, IGFBP5, IQGAP3, ITGA11, ITGB4, JDP2, KIF15, KIF18B, KIF23, KIF24, KIF2C, KIF4A, KIFC1, KLF4, KNTC1, LBR,
LCMT2, LIG1, LMNB1, LMNB2, LMOD1, LOC102724560, LOXL2, LSM11, LTBP2, MARS1, MCM10, MCM2, MCM3, MCM4, MCM5, MCM6, MCMBP, MEGF6, MELK, MEX3D, MMS22L, MNMIP1, MRC2, MSH5-SAPCD1, MTHFD2,
MYADM, MYBL2, MYH9, MYO19, MYRF, NCAPG, NCAPG2, NCAPH, NDC80, NEK2, NUF2, NUSAP1, ORC1, PAPPA2, PAQR4, PASK, PCK2, PDGFB, PFAS, PHF19, PHGDH, PIMREG, PLK1, PLK4, PLXDC2,
POLD1, POLD3, POLE, PPARD, PPFIA4, PPP1R13L, PRC1, PRIM1, PSAT1, PSMC3IP, RAD51, RAD51AP1, RAD54L, RFC3, RFC4, RFWD3, RGPD5, RMI2, RP11-424C20.2, RP11-458D21.5, RP11-526A4.1, RP11-726G1.1, RP11-805F19.4, RPL37P6, RPL39L,
RRM2, RTEL1-TNFRSF6B, RUMY2, SACK1D, SCML2, SGO1, SHMT2, SKA1, SLC1A4, SLC1A5, SLC43A3, SLC6A9, SLC7A1, SLC7A5, SOX11, SPAG5, SPC25, SPOCD1, STIL, SUN2, SYS1-DBNDD2, TBC1D3I, TCF19, TEDC1, TENT4A,
THOC3, TICRR, TMSB4XP4, TOP3A, TPM4, TPX2, TRAF5, TRIB3, TRIP13, TROAP, TUBE1, UBE2C, UBE2T, UHRF1, USP1, VLDLR, WDR62, WDR76, WEE1, XBP1, XRCC3, YARS1, ZNF367, ZNF724, ZWINT

Gene list: Aneuploidy Triggers Immune Response GSE83647 2
Study: GSE83647
